Gene set: SOX2_Deficiency_GDS4853_322_human_AZ-521 gastric cancer (GC) cell line - 24 Hours
Species: Homo sapiens
Database: Harmonizome dataset GEO Signatures of Differentially Expressed Genes for Gene Perturbations
Study: GDS4853
Link: http://www.ncbi.nlm.nih.gov/geo/query/acc.cgi?acc=GDS4853
Set type: gene perturbation
Association: gene-gene associations by differential expression of gene A following perturbation of gene B
Measurement: gene expression by microarray

Increased expression (217):
ACBD5, ACTRT3, ADAMTS3, AGPS, AGXT2, AHNAK2, AIDA, AIF1L, ARGLU1, ARHGAP12, ARHGAP31, ASB18, ASB5, ATP5F1E, ATP6V1B1, AWAT1, B3GALT6, B3GAT3, BCL2L15, BMP7, BRCA1, BSN, BSX, C1QL4, C22orf42,
C3P1, CA11, CALM1, CAPS, CAT, CCDC47, CCL25, CD68, CDKN1A, CEP170P1, CEP192, CMIP, CNOT12, CORO1A, CRABP2, CRIPAK, CTSB, CTSK, CYP24A1, DBX2, DCAF10, DCTN5, DDIT3, DGKK, DGKQ,
DIP2A, DKK4, DLG1, DLG5-AS1, DLGAP3, DYDC1, EBLN2, ECM2, EIF2AK1, EIF5A2, ELAVL3, EN1, ENOX1, ENTPD8, ENTREP3, EPHA5, ESRP1, FAM111B, FBXO40, FGFR1, FSTL3, FZD4, GCNT4, GDF15, GIP,
GNGT2, GPAT4, GPX2, GRN, GTF2A1, HOXA-AS2, HOXA2, HOXB5, HOXB6, HTN1, IDH3B, IER3, IFI30, IFITM1, IFITM2, IFITM3, IGFBP2, IGSF9B, IL11RA, IRF2BPL, JRK, KANK2, KCP, KDM6A, KLHL24,
KRT1, KRT19, LAMA1, LEF1, LETM2, LHX6, LIN54, LINC01963, LOC400707, LOC653924, LRCH2, LRRTM3, LSM7, MAN2A1, MAP3K12, MAPRE3, MEGF11, MICB, MIMS1, MIR144, MIR24-2, MKNK2, MLLT11, MORC2-AS1, MPC1L,
MPHOSPH10, MPHOSPH6, MT2A, MTMR9LP, MYEOV, NEU1, NOTUM, NPC1L1, NQO1, NSMF, OR10S1, OR2B6, OR6C65, OSTM1, PCBP1, PDCD4, PEMT, PFKFB4, PLEKHN1, PLK4, PML, PPFIA3, PPM1D, PROKR2, PTH1R,
RAB11FIP2, RAC3, RAPGEF6, RAPSN, RASA4, RCOR2, REC8, RELN, RGL2, RHOF, RNF168, RNGTT, RNMT, ROCK2, RPGRIP1L, RPL23P8, RSPH1, RTN2, SAT1, SBNO1, SEMA6B, SERBP1, SFN, SGO2, SLC16A2,
SLC17A7, SLC22A16, SLC25A19, SLC2A1, SLC33A2, SLC9A4, SLCO1B7, SMG1, SNAPC1, SNAPC2, SNORA57, SNORD115-44, SNORD116-2, SNX3, SPAG9, SPATS1, SRSF1, STAG1, STX3, SVOP, SYNCRIP, SYT11, TBC1D12, TEX2, THAP10,
TIMP2, TLR10, TMEM72, TNNT1, TPRG1, TRIML2, TSHB, UNC93A, UQCC5, USP47, VPS13C, WAC, WDR64, ZNF114, ZNF354A, ZNF382, ZNRF3

Decreased expression (260):
AAMP, AASS, ACOT13, ACOT8, ACR, ADAMTS1, ADAMTS18, ADAMTS19, ADAT1, ADGRF5, AFF2, ALPK2, ANKRD34B, AP4S1, APBB1IP, AQP10, ARHGAP24, ARHGEF40, ARID3B, ASPN, ATG10, ATG4A, BBS4, BCCIP, BCKDHB,
BIRC3, BLNK, BMAL1, BPGM, BRF1, CACNA1F, CALN1, CAMK1G, CAPZA2, CATSPER2, CBR4, CCS, CDKN2C, CHRDL1, CHTF8, CIT, CLCN5, CLDN1, CLDN12, CNGA2, COL3A1, COL5A2, COQ3, COX7B, COX7C,
CPM, CR1, CTH, CTR9, CXCL10, CYB5R1, CYLD, DGKH, DLGAP1-AS1, DNMBP, DNMT3A, DOK5, DPH5, DPPA3P2, DSC1, DSCR4, DTNB, DUSP19, DUSP6, DYNLRB2, DYNLT2, EBI3, EDN1, EDNRA, EEF1DP3,
EFHC2, EFHD2, EGR1, EIF4E3, ELMO3, EMID1, EPB41L2, EPHA7, EREG, FAAH, FAM13C, FAS, FASLG, FBLN2, FBN2, FEZF2, FGF10, FGL1, FLJ45950, FOXO4, FRMD5, GASK1B, GEMIN6, GJA1, GNPDA2,
GOLPH3L, GOT1L1, GPATCH1, GPT, GSG1L, GYG2, H2AC13, H2BC13, H4C2, HACL1, HAVCR1, HSPA13, HTR1F, HYDIN, IFIH1, IL21R, INHA, INTS9, INTU, IQSEC3, IRAK1, IRF2BP2, ITGB3BP, ITPKC, JAKMIP1,
KDM5C, KDM5D, KIF20B, KRT83, LILRA4, LINC00467, LOC100129785, LOC100288884, LPAR6, LPGAT1, LUM, LYPD3, MAGEB3, MAMDC2, MARCHF4, MICU3, MIR106A, MIR19B2, MIR21, MIR31HG, MMP10, MORN1, MRFAP1L1, MRPS26, NCAPH,
NFKBIA, NLGN4X, NRG2, NSUN6, NUAK1, NUDT12, OGFRL1, OR13C8, OR2L2, OR5H2, OR7E24, OR9A2, OSBPL10, OSGEPL1, OSMR, OSR2, PAFAH2, PCDH18, PCDHB2, PEX3, PHKG2, PKD2, PLEKHF2, PLEKHH1, PNMA2,
POC5, PORCN, PPIC, PRKD1, PRPF40A, PRSS27, PSMD10, PTGR2, RABEPK, RBM41, RBM7, RBMS3, RGS20, RHOBTB3, RNFT2, RPL23AP32, RPS18, RPS3, RUSC2, RWDD2B, SCAF1, SCGB2A1, SEC22B, SELENON, SELPLG,
SEMA3A, SESN2, SFR1, SGMS1, SH2D3C, SH3BP5L, SLC17A9, SLC22A4, SLC35A5, SLC60A2, SLC66A2, SLIT2, SMIM5, SNORD14E, SNORD59B, SNRNP27, SPCS3, SRSF12, STK32C, STT3A, TES, TFDP2, THBS1, TIMP4, TM2D2,
TMC5, TMEM126B, TMEM131L, TMEM184C, TMEM237, TMEM239, TMEM254, TMEM270, TMTC1, TNFAIP3, TP63, TRAF2, TRIM51, TTC23, U2AF1, UBE2G2, UBLCP1, UBR4, URB1-DT, VCP, WASHC3, XRCC4, YAE1, ZBTB20, ZC3H3,
ZG16B, ZNF121, ZNF169, ZNF295-AS1, ZNF426, ZNF486, ZNF625, ZNF711, ZNF800, ZNF860
